CPC004 HT29 6H-penitrem a-10.0
Homo sapiens, Enrichr library LINCS L1000 Chem Pert

Set type: genes differentially expressed after treatment with a drug or compound
Resource: https://clue.io/

Up-regulated or higher (51):
MAP2K2, CD6, FDFT1, BLVRA, PLS1, RPL18, SLC22A1, CDC42, ARHGAP25, EDA2R, ADH5, AMZ2, SOD2, SPINK2, ZNF83, CRY2, CCDC144A, SRGN, EPOR, PLXNA1, CACYBP, RFPL2, PLP1, HCG4, EPN2,
DSG2, DNAH9, ADCY2, ASRGL1, RGS5, CASP10, RFX1, SLC38A6, SSTR3, SIKE1, PRKAG2, MVB12B, PLXDC1, PLS3, HNRNPDL, SLC3A2, ERC2, C5, ZNF821, SPPL2B, PODXL, APOC4, MNAT1, SQLE, PPP1R14B,
SLC30A10

Down-regulated or lower (23):
ACKR4, ADCK2, AP1M2, CARS2, COL4A3, DR1, DTNA, FASTKD5, HAVCR1, HSP90B1, IGFALS, KCNJ12, KIAA0319L, MPZL1, NFIB, NPR2, NRG1, PIGF, PRR5, RAB3GAP2, RASA1, TAOK2, TBC1D1
